Set: AB-04-MQ83_10uM
Species: Homo sapiens
Database: Harmonizome dataset NIBR DRUG-seq U2OS MoA Box Gene Expression Profiles
Description: Dose=10uM (Novartis)
Set type: drug perturbation
Association: gene-drug perturbation associations by differential expression of gene following drug perturbation
Measurement: gene expression by RNA-seq

Increased expression (22):
- RPL12 (ribosomal protein L12)
- APRT (adenine phosphoribosyltransferase)
- CSNK2B (casein kinase 2 beta)
- SCD (stearoyl-CoA desaturase)
- NBEAL1 (neurobeachin like 1)
- ROMO1 (reactive oxygen species modulator 1)
- UNCX (UNC homeobox)
- RPL37A (ribosomal protein L37a)
- TIMM8B (translocase of inner mitochondrial membrane 8 homolog B)
- BLVRB (biliverdin reductase B)
- CST3 (cystatin C)
- HSPB1 (heat shock protein family B (small) member 1)
- RPS15A (ribosomal protein S15a)
- NDUFB9 (NADH:ubiquinone oxidoreductase subunit B9)
- RPLP2 (ribosomal protein lateral stalk subunit P2)
- RPL37 (ribosomal protein L37)
- MT1E (metallothionein 1E)
- S100A9 (S100 calcium binding protein A9)
- QTRT1 (queuine tRNA-ribosyltransferase catalytic subunit 1)
- UPP1 (uridine phosphorylase 1)
- RPS27 (ribosomal protein S27)
- PSMB6 (proteasome 20S subunit beta 6)

Decreased expression (1):
TMEM184A
